arsenic trioxide homo sapiens gpl201 gse48441 chdir (part 2 of 2)
Homo sapiens, Enrichr library Drug Perturbations from GEO 2014

Study: GSE48441
Set type: genes differentially expressed after treatment with a drug or compound
Resource: http://www.ncbi.nlm.nih.gov/geo/

Up-regulated or higher, continued:
MAP3K7, MAP3K8, MAP4, MAP4K1, MAP4K2, MAP4K4, MAP4K5, MAPK1, MAPK11, MAPK13, MAPK7, MAPK8, MAPK8IP2, MAPKAPK2, MAPKAPK3, MAPKAPK5, MAPKAPK5-AS1, MAPRE2, MAPRE3, MAPT, MARCHF6, MARCHF7, MARCKS, MARCKSL1, MARK2,
MARK3, MARS1, MASP1, MATN4, MATR3, MAZ, MB, MBD2, MBD4, MBNL1, MBOAT7, MCAM, MCCC1, MCF2, MCL1, MCM3AP, MCOLN1, MCU, MDFI, MDK, ME1, MEA1, MECOM, MECP2, MED1,
MED12, MED13, MED14, MED15, MED16, MED17, MED21, MED4, MEF2A, MEF2D, MEIS2, MELTF, MEN1, MEP1A, MEP1B, MET, METAP2, METTL13, MFGE8, MFHAS1, MFNG, MGAM, MGAT1, MGAT4B, MIA,
MIA2, MICA, MICU2, MID1, MIP, MIPEP, MIR9-1HG, MITF, MKLN1, MKNK2, MKRN1, MLF2, MLH3, MLLT1, MLLT10, MLLT3, MLX, MMP1, MMP10, MMP12, MMP14, MMP2, MMP20, MMP23A, MMP25,
MMP26, MMP3, MMP7, MMP8, MMP9, MMRN1, MMS19, MOAP1, MOCS2, MOG, MORF4, MORF4L2, MOS, MPHOSPH6, MPL, MPP2, MPV17, MPZL1, MRAS, MRE11, MRLC2, MRM2, MRPL33, MRPS15, MRPS30,
MRPS31, MS4A4A, MSC, MSH3, MSL3, MSN, MSRA, MSRB1, MST1R, MSX1, MSX2, MT1X, MT3, MTF1, MTF2, MTHFD2, MTHFS, MTRF1, MTX1, MUC1, MUC2, MUC4, MUSK, MVP, MX1,
MXD1, MXI1, MXRA7, MYBBP1A, MYBPC1, MYBPH, MYCNOS, MYF5, MYG1, MYH13, MYH9, MYL2, MYL3, MYL6, MYL7, MYL9, MYLIP, MYLK, MYO10, MYO18A, MYO5A, MYO6, MYO9A, MYO9B, MYOF,
MYOG, MYOZ1, MYOZ2, MYRF, NAB2, NAE1, NAGK, NAGPA, NAPA, NAPG, NAT1, NBL1, NBR1, NCAM2, NCAN, NCF1C, NCF2, NCK1, NCKAP1, NCOA1, NCOA2, NCOA3, NCOR1, NCOR2, NCR3,
NCS1, NDEL1, NDFIP1, NDN, NDRG1, NDRG3, NDRG4, NDST1, NDST3, NDST4, NDUFA1, NDUFA10, NDUFA5, NDUFA6, NDUFA9, NDUFAB1, NDUFB3, NDUFB4, NDUFB5, NDUFB6, NDUFC1, NDUFS1, NDUFS3, NDUFS4, NDUFV2,
NDUFV3, NECAB3, NECTIN1, NECTIN2, NEDD8, NEFH, NEFL, NEFM, NELFA, NELFE, NELL1, NELL2, NEMF, NEO1, NET1, NEU2, NEU3, NEURL1, NEUROD4, NF2, NFAM1, NFAT5, NFATC1, NFATC4, NFE2L1,
NFKB2, NFKBIB, NFKBIL1, NFU1, NFYA, NGRN, NHERF2, NHLH1, NHLH2, NIBAN1, NINJ2, NIT1, NKRF, NKTR, NKX2-5, NKX2-8, NKX3-1, NLGN3, NLRP1, NMB, NMBR, NME2, NMRK2, NMT1, NMT2,
NNAT, NNT, NOAZFP, NOCT, NOD1, NOL3, NOL4, NOL7, NOS3, NOTCH2, NPAP1, NPAS1, NPAT, NPBWR2, NPC1, NPDC1, NPEPPS, NPFF, NPFFR1, NPPB, NPPC, NPR1, NPR3, NPRL3, NPTN,
NPY, NPY4R, NPY6RP, NR0B1, NR1D1, NR1H2, NR1I2, NR2C2, NR2E1, NR3C1, NR4A2, NR5A1, NR6A1, NRBP1, NRCAM, NRDC, NRG1, NRG2, NRIP1, NRP1, NRP2, NSD3, NSF, NSFL1C, NSG1,
NSG2, NSMAF, NT5C, NT5C2, NT5E, NT5M, NTF3, NTN1, NUBP1, NUCLEOLIN, NUDC, NUDT13, NUDT15, NUDT17, NUDT2, NUDT21, NUDT3, NUMA1, NUMB, NUP155, NUP214, NUP50, NUP54, NUP62, NXF1,
NXF3, NYX, OAS1, OAS3, OAT, OAZ2, OBP2A, OCLM, OCLN, OCRL, ODC1, ODF2, OGA, OGDH, OGG1, OGT, OMP, OPCML, OPHN1, OPN1MW2, OPN1SW, OPN3, OPRK1, OR10H1, OR10H2,
OR1A2, OR1D2, OR1D4, OR1G1, OR2H2, OR2S2, OR52A1, OR5I1, OR5V1, OR7A17, OR7A5, OR7C2, ORC2, ORC3, ORC4, OSBP, OSGIN1, OSR2, OSTF1, OTOF, OTOR, OTUD4, OVCA2, OVOL1, OXCT1,
OXSR1, OXT, OXTR, P2RX1, P2RX3, P2RX5, P2RX6, P2RX7, P2RY11, P2RY4, P2RY6, P3H4, P4HA2, PABPN1, PADI1, PAFAH1B2, PAGE1, PAIP1, PAK1, PAK3, PAK4, PALM2AKAP2, PALS1, PALS2, PANX1,
PARD3, PARG, PARP11, PARP2, PARP3, PARP4, PART1, PARVB, PAWR, PAX9, PAXBP1, PBX2, PCBD1, PCBP1, PCBP2, PCCA, PCDH1, PCDH11Y, PCDH17, PCDH9, PCDHA10, PCDHA12, PCDHB12, PCDHB8, PCDHGA1,
PCDHGA10, PCDHGB5, PCDHGB6, PCDHGC3, PCF11, PCGF3, PCMT1, PCNT, PCSK5, PCSK7, PDAP1, PDC, PDCD10, PDCD6IP, PDE11A, PDE1C, PDE2A, PDE3B, PDE4A, PDE4D, PDE5A, PDE6A, PDE6D, PDE6G, PDE7B,
PDGFA, PDGFB, PDGFC, PDGFRA, PDHX, PDIA2, PDK1, PDK4, PDLIM3, PDLIM4, PDLIM5, PDLIM7, PDP1, PDX1, PDXK, PEA15, PEF1, PELI1, PELI2, PER1, PERP, PEX1, PEX12, PEX13, PEX14,
PEX16, PEX19, PEX6, PF4, PFDN1, PFDN2, PFDN4, PFKFB2, PFKFB3, PFKP, PFN1, PFN2, PGAM1, PGAP6, PGF, PGK1, PGM5, PGR, PHC1, PHC2, PHF11, PHF20, PHKB, PHKG1, PHLDA1,
PHLDA2, PHLDA3, PHOX2A, PI15, PI4KB, PIAS1, PIAS2, PIAS3, PIAS4, PIBF1, PICALM, PIGA, PIGC, PIGH, PIGL, PIGR, PIK3C3, PIK3CA, PIK3CB, PIK3CD, PIK3R2, PIK3R5, PIM1, PIN1P1, PIP,
PIP4K2A, PIP5K1A, PIP5K1B, PIR, PITPNB, PITPNC1, PITPNM1, PITX1, PITX3, PJA1, PKD2L1, PKD2L2, PKIA, PKIG, PKM, PKN1, PKN2, PKNOX1, PKP1, PKP4, PLA1A, PLA2G15, PLA2G3, PLA2G4C, PLA2G7,
PLAA, PLAAT1, PLAAT3, PLAC1, PLAG1, PLAT, PLAUR, PLCB4, PLCE1, PLD2, PLD3, PLEC, PLIN1, PLIN3, PLK2, PLK3, PLK4, PLN, PLOD2, PLOD3, PLP2, PLPP1, PLS1, PLS3, PLSCR2,
PLSCR3, PLTP, PLXDC1, PLXNA3, PLXNC1, PMAIP1, PMEL, PMF1, PMM1, PMM2, PMP22, PMS2P2, PMS2P3, PNLIP, PNLIPRP1, PNMA1, PNMA3, PNMT, PNO1, PNOC, PNP, PNPLA6, PNRC1, PODXL, POGLUT1,
POLA2, POLD1, POLD4, POLE3, POLG2, POLI, POLM, POLR2A, POLR2C, POLR2D, POLR2E, POLR2G, POLR2K, POLR2L, POLR3C, POLR3F, POLR3G, POM121L9P, POMT2, PON1, POP4, POPDC2, PORCN, POU2F1, POU3F1,
POU3F3, POU4F1, POU4F3, PPARD, PPARGC1A, PPEF1, PPEF2, PPFIA1, PPFIBP1, PPID, PPIE, PPIF, PPIG, PPIH, PPIL3, PPL, PPM1B, PPM1D, PPM1G, PPME1, PPOX, PPP1CA, PPP1CB, PPP1R10, PPP1R11,
PPP1R12A, PPP1R13L, PPP1R15A, PPP1R3D, PPP2CA, PPP2CB, PPP2R2A, PPP2R5A, PPP2R5B, PPP2R5C, PPP2R5E, PPP3CA, PPP3CC, PPP3R1, PPP6C, PPY, PPY2P, PRAME, PRB1, PRB3, PRCC, PRDM13, PRDM2, PRDM4, PRDM5,
PRELP, PRF1, PRG4, PRIM2, PRKAA1, PRKAB2, PRKACB, PRKAR1A, PRKCA, PRKCB, PRKCD, PRKCH, PRKCI, PRKCQ, PRKD3, PRKDC, PRKY, PRL, PRLH, PRLR, PRMT8, PRNP, PRNT, PROCR, PRP4K,
PRPF18, PRPF19, PRPH, PRR13, PRR5, PRRC2A, PRRG2, PRRX1, PRRX2, PRSS1, PRSS12, PRSS2, PRSS21, PRSS22, PRSS23, PRSS3, PRY, PSAP, PSCA, PSD, PSEN1, PSG11, PSG2, PSG3, PSG4,
PSG5, PSG6, PSG7, PSG9, PSMA2, PSMA3, PSMA4, PSMA5, PSMB1, PSMB2, PSMB3, PSMB4, PSMB5, PSMB7, PSMC1, PSMC2, PSMC3, PSMC4, PSMC5, PSMC6, PSMD1, PSMD10, PSMD11, PSMD12, PSMD13,
PSMD14, PSMD2, PSMD3, PSMD5, PSMD8, PSMD9, PSMG2, PSPH, PSPN, PTAFR, PTBP1, PTBP2, PTBP3, PTDSS1, PTDSS2, PTEN, PTER, PTGDR2, PTGES, PTGIS, PTGS1, PTH, PTHLH, PTK2, PTOV1,
PTP4A1, PTP4A2, PTPA, PTPN1, PTPN12, PTPN14, PTPN2, PTPN21, PTPN22, PTPN3, PTPN7, PTPN9, PTPRCAP, PTPRD, PTPRE, PTPRG, PTPRM, PTPRO, PTPRS, PTPRT, PTPRU, PTS, PTTG1, PTX3, PUDP,
PUM2, PVALB, PXK, PXMP4, PXN, PYGB, PYGM, PYY, QPCT, QSOX1, RAB11A, RAB11B, RAB14, RAB1B, RAB22A, RAB23, RAB27A, RAB27B, RAB30, RAB35, RAB38, RAB3A, RAB3B, RAB3D, RAB5A,
RAB5B, RAB5C, RAB5IF, RAB6B, RAB8B, RAB9A, RAB9BP1, RABEP1, RABGGTA, RABGGTB, RABIF, RAC1, RAC2, RAC3, RACGAP1, RAD17, RAD21, RAD51AP1, RAD51B, RAD54B, RAE1, RAF1, RAG1, RAI14, RAI2,
RALA, RALB, RALBP1, RALY, RAMP3, RAN, RANBP17, RANBP2, RANBP9, RANGAP1, RAP1A, RAP1GAP, RAP1GDS1, RAP2B, RAP2C, RAPGEF2, RAPGEF5, RAPGEF6, RAPGEFL1, RARA, RARB, RARG, RARRES1, RASA1, RASA2,
RASA3, RASAL1, RASAL2, RASGRF1, RASGRP1, RASGRP2, RASL10A, RASSF2, RASSF3, RB1, RBBP5, RBBP8, RBCK1, RBFOX1, RBM14, RBM15B, RBM17, RBM39, RBM5, RBM6, RBM7, RBMS1, RBMS2, RBMS3, RBMY1A1,
RBP1, RBPJ, RBPJL, RBPMS, RBX1, RCAN1, RCAN2, RCAN3, RCBTB2, RCE1, RCVRN, RDH16, RDX, REC8, RECK, REG1B, REG3A, RELA, RELB, REM1, RENBP, RERE, REST, RETN, RFPL1,
RFPL2, RFX1, RFX2, RFX3, RGL2, RGS1, RGS10, RGS12, RGS14, RGS17, RGS2, RGS20, RGS3, RGS4, RGS9, RHAG, RHCG, RHOA, RHOC, RHOD, RHOG, RHOQ, RIGI, RIOK3, RIPK1,
RIPK2, RIT1, RLBP1, RMC1, RNASE1, RNASEH1, RNASEL, RNF103, RNF11, RNF113A, RNF14, RNF141, RNF17, RNF25, RNF39, RNF4, RNF6, RNF7, RNMT, RNPS1, RO60, ROCK1, ROM1, RORA, RORC,
ROS1, RPA2, RPGR, RPH3AL, RPL10, RPL11, RPL12P1, RPL26L1, RPL30, RPLP2, RPP30, RPS11, RPS26, RPS5, RPS6KA1, RPS6KA4, RPS6KA5, RPS6KC1, RPS8, RRAD, RRAGB, RRAGC, RRAGD, RRAS, RREB1,
RRH, RRN3, RSF1, RSL24D1, RTCA, RTCB, RTN2, RTN4, RUNDC3A, RUNX2, RUNX3, RUSC1, RXRB, RYBP, RYR3, S100A10, S100A11, S100A13, S100A14, S100A2, S100A3, S100A5, S100A6, S100A7, S100B,
S1PR1, SAGE1, SAP18, SAP30, SAP30BP, SARS1, SART1, SART3, SAT1, SATB1, SAV1, SCAF11, SCAMP2, SCAMP3, SCARF1, SCGN, SCLY, SCN1B, SCN2A, SCN3B, SCN4A, SCN7A, SCN8A, SCNN1A, SCNN1D,
SCP2, SCPEP1, SCT, SCUBE2, SDC4, SDCBP, SDF2, SDHB, SDHD, SDS, SEC22B, SEC23A, SEC23IP, SEC24B, SEC24C, SEC24D, SEC61B, SEC61G, SELENOF, SELENOW, SELPLG, SEM1, SEMA3F, SEMA4A, SEMA6B,
SEMA6C, SENP3, SENP7, SEPTIN4, SEPTIN7, SEPTIN9, SERINC3, SERP1, SERPINB2, SERPINB8, SERPINB9, SERPINE2, SERPINH1, SETDB1, SEZ6L, SEZ6L2, SF1, SF3A1, SF3A2, SF3B2, SF3B3, SF3B4, SFN, SFRP1, SFSWAP,
SFTPC, SGCA, SGCB, SGK1, SGPP1, SGTA, SH2B2, SH2D2A, SH2D3A, SH3BGRL, SH3BGRL3, SH3BP4, SH3BP5, SHANK1, SHANK2, SHB, SHC1, SHOC2, SHOX2, SI, SIAH1, SIDT2, SIGIRR, SIGLEC5, SIGLEC8,
SIM1, SIPA1, SIRPA, SIRT1, SIRT4, SIRT6, SIRT7, SIVA1, SIX2, SKAP1, SKAP2, SKIC2, SKP1, SLAMF7, SLBP, SLC10A3, SLC11A1, SLC12A1, SLC12A2, SLC12A6, SLC12A7, SLC13A1, SLC13A4, SLC15A1, SLC15A3,
SLC16A2, SLC16A4, SLC16A6, SLC17A1, SLC17A7, SLC18A2, SLC1A1, SLC1A3, SLC1A5, SLC20A2, SLC22A17, SLC22A2, SLC22A4, SLC22A6, SLC24A2, SLC24A3, SLC25A12, SLC25A13, SLC25A32, SLC29A1, SLC2A11, SLC2A3, SLC2A4, SLC30A3, SLC30A6,
SLC31A2, SLC35F2, SLC38A1, SLC39A1, SLC39A11, SLC39A8, SLC3A2, SLC45A2, SLC4A1, SLC4A2, SLC4A8, SLC5A5, SLC5A7, SLC67A1-AS, SLC6A1, SLC6A13, SLC6A3, SLC6A6, SLC6A7, SLC7A1, SLC7A11, SLC7A5, SLC7A6, SLC7A8, SLCO1A2,
SLCO1B3, SLCO1C1, SLCO2A1, SLCO3A1, SLIT1, SLIT2, SLIT3, SLURP1, SMA4, SMAD4, SMAD5, SMAD6, SMAD7, SMARCAL1, SMARCC1, SMARCC2, SMC2, SMC3, SMCP, SMN2, SMNDC1, SMPD1, SMR3B, SMS, SMTN,
SMURF2, SNAI1, SNAI2, SNAP23, SNAPC1, SNAPC2, SNAPC3, SNCG, SNF8, SNHG20, SNN, SNRNP35, SNRPA, SNRPA1, SNRPC, SNRPD1, SNRPD3, SNRPE, SNRPF, SNRPG, SNTG1, SNU13, SNUPN, SNW1, SNX11,
SNX16, SNX2, SNX3, SNX4, SNX6, SOAT1, SOCS1, SOCS2, SOD1, SOD2, SOD3, SON, SORBS1, SOX10, SOX11, SOX13, SOX15, SOX17, SOX21, SOX3, SP100, SP110, SP2, SPAG1, SPAG11A,
SPAG6, SPAG8, SPAG9, SPANXA1, SPANXC, SPATA2, SPEG, SPG21, SPG7, SPHK1, SPI1, SPIB, SPIN1, SPIN2A, SPINK1, SPINK5, SPINT1, SPINT2, SPNS1, SPO11, SPOCK1, SPOP, SPP2, SPRR1A, SPRY2,
SPTA1, SPTAN1, SPTBN2, SPTBN5, SPTLC1, SPTLC2, SQOR, SQSTM1, SRC, SRD5A2, SRGN, SRI, SRP54, SRPK2, SRPX, SRPX2, SRRM2, SRSF10, SRSF11, SRSF2, SRSF4, SRSF5, SRSF9, SS18, SSBP1,
SSPN, SSRP1, SSX1, SSX3, SSX5, ST13, ST3GAL2, ST3GAL4, ST3GAL5, ST3GAL6, ST6GALNAC5, ST8SIA3, ST8SIA5, STAC, STAG2, STAG3, STAG3L4, STAM, STAM2, STARD3, STAT1, STAT3, STAT5A, STAT5B, STAT6,
STATH, STAU1, STAU2, STBD1, STC1, STC2, STEAP1, STIM1, STIP1, STK10, STK16, STK17A, STK17B, STK3, STK32B, STK38, STK4, STOML1, STOX1, STRAP, STRN, STRN3, STRN4, STS, STX11,
STX1A, STX3, STX4, STX6, STX7, STX8, STXBP1, STXBP3, STYXL1, SUB1, SUCLA2, SUCO, SULT1C2, SULT2B1, SUMO3, SUOX, SUPT16H, SUPT20H, SUPT3H, SUPT4H1, SUPT5H, SURF2, SUV39H1, SVIL, SYCP2,
SYK, SYN3, SYNJ1, SYNPO, SYT17, SYT5, TAC3, TACC2, TACR3, TADA3, TAF1, TAF12, TAF13, TAF1A, TAF2, TAF4, TAF5L, TAF6, TAF7, TAF9, TAFAZZIN, TAGLN, TAGLN2, TAGLN3, TAL1,
TALDO1, TANK, TAOK2, TAOK3, TAP2, TARBP2, TARDBP, TARS1, TAS2R1, TAS2R10, TAS2R4, TAX1BP1, TBC1D25, TBCA, TBCE, TBK1, TBL1X, TBP, TBPL1, TBX1, TBX10, TBX2, TBX5, TBX6, TBXAS1,
TBXT, TCAP, TCEA1, TCEAL1, TCEAL9, TCF12, TCF7, TCFL5, TCN1, TCN2, TCOF1, TDRKH, TEAD1, TEAD4, TEC, TEP1, TERF1, TERF2, TERF2IP, TESK1, TESMIN, TFAP2B, TFAP4, TFCP2L1, TFDP3,
TFE3, TFEC, TFF1, TFG, TFPI2, TFPT, TG, TGFB1, TGFB1I1, TGFB2, TGFB3, TGFBRAP1, TGIF1, TGM3, TGM5, THAP12, THBD, THEMIS2, THOP1, THPO, THRA, THRB, THRC, THSD1, THTPA,
TIE1, TIGAR, TIMM17A, TIMM17B, TIMM22, TIMM23, TIMM44, TIMP1, TIMP2, TIMP4, TINF2, TKT, TKTL1, TLCD5, TLE3, TLE5, TLK1, TLN1, TLR2, TLR3, TLR4, TLX3, TM2D1, TM9SF2, TMBIM1,
TMC6, TMEFF1, TMEM11, TMEM31, TMEM50B, TMEM71, TMEM8B, TMF1, TMOD2, TMOD3, TMPRSS11D, TMPRSS15, TMPRSS2, TMPRSS5, TMSB10, TNF, TNFAIP1, TNFAIP3, TNFAIP6, TNFAIP8, TNFRSF10B, TNFRSF10C, TNFRSF10D, TNFRSF11B, TNFRSF12A,
TNFRSF1A, TNFRSF1B, TNFRSF6B, TNFRSF8, TNFSF12-TNFSF13, TNFSF15, TNFSF18, TNFSF8, TNFSF9, TNIP1, TNK1, TNK2, TNKS2, TNMD, TNNC1, TNNC2, TNNT1, TNNT3, TNP2, TNPO1, TNPO3, TNS1, TNXB, TOMM34, TONSL,
TOP1, TOP2B, TOPBP1, TOPORS, TOR1A, TP53AIP1, TP53BP1, TP53BP2, TP53TG5, TP63, TPBG, TPD52, TPD52L1, TPD52L2, TPH2, TPI1, TPK1, TPM3, TPM4, TPMT, TPP1, TPPP3, TPRA1, TPSAB1, TPST1,
TPST2, TPX2, TRA2A, TRADD, TRAF1, TRAF2, TRAF3, TRAFD1, TRAIP, TRAM2, TRAPPC10, TRAPPC2, TRAPPC3, TREM2, TRH, TRIB1, TRIB3, TRIM16, TRIM21, TRIM24, TRIM25, TRIM26, TRIM28, TRIM29, TRIM31,
TRIM32, TRIM38, TRIM49, TRIM8, TRIP10, TRIP11, TRIP12, TRIP4, TRMT11, TRMT2A, TROAP, TRPA1, TRPC1, TRPC3, TRPC4, TRPC6, TRPM2, TRPS1, TRPV2, TRPV6, TRRAP, TSBP1, TSC1, TSGA10, TSHB,
TSN, TSNAX, TSNAX-DISC1, TSPAN1, TSPAN13, TSPAN15, TSPAN5, TSPAN7, TSPAN9, TSPO, TSPYL2, TSR3, TSSC4, TTC33, TTF1, TTLL3, TUBA8, TUBB1, TUBB3, TUBB4A, TUBB4B, TUBGCP3, TUFM, TUFT1, TULP3,
TULP4, TUSC2, TUSC3, TWF1, TWSG1, TXK, TXN, TXNDC9, TXNIP, TXNL1, TYMP, TYRO3, U2AF2, UBA1, UBA2, UBAP2, UBASH3A, UBE2A, UBE2B, UBE2D1, UBE2D2, UBE2D3, UBE2E1, UBE2E3, UBE2G1,
UBE2H, UBE2M, UBE2Q1, UBE2S, UBE2V2, UBE3A, UBE4A, UBFD1, UBL3, UBL4A, UBL5, UBN1, UBQLN2, UBQLN3, UBR5, UBXN1, UBXN8, UCHL1, UCHL3, UCK2, UCN, UCP3, UFD1, UGCG, UGGT1,
UGT1A1, UGT1A3, UGT1A6, UGT2B15, UGT8, UIMC1, ULK1, ULK4, UNC119, UNC13B, UNC13C, UPF1, UPF3B, UPK1A, UPP1, UQCR10, UQCRB, UQCRH, URI1, USF2, USH1C, USP11, USP14, USP16, USP22,
USP25, USP4, USP45, USP5, USP6, USP8, USP9X, USP9Y, UST, UTP14A, UTP25, UTP3, UVRAG, UXT, VAMP2, VAMP3, VAMP4, VAMP7, VAPB, VARS1, VASP, VAT1, VBP1, VCAM1, VCP,
VCPKMT, VCX2, VDAC1, VEGFA, VEGFB, VEGFC, VENTX, VEZF1, VGF, VGLL3, VHL, VIPR1, VIPR2, VLDLR, VN1R1, VNN1, VNN2, VPREB1, VPS16, VPS26A, VPS26C, VPS41, VPS4A, VPS4B, VPS54,
VRK2, VRK3, VTI1B, VWCE, WAS, WASF1, WASF2, WASF3, WASL, WBP11, WDR11, WDR44, WFDC1, WHR1, WIF1, WIPF1, WNK1, WNT1, WNT10B, WNT2B, WNT5A, WNT5B, WNT7A, WSB2, WT1,
WT1-AS, WWP2, XCR1, XIAP, XIST, XPO1, XPO4, XPOT, XRCC2, XRCC4, YAF2, YAP1, YARS1, YBX1, YES1, YKT6, YME1L1, YTHDF2, YWHAB, YWHAH, YWHAQ, YWHAZ, YY1, ZBED1, ZBP1,
ZBTB11, ZBTB14, ZBTB17, ZBTB18, ZBTB32, ZBTB6, ZC4H2, ZDHHC13, ZDHHC3, ZEB1, ZEB2, ZFAND5, ZFAND6, ZFHX3, ZFP36, ZFP36L1, ZFP37, ZFP455, ZFP677, ZIC1, ZIC3, ZKSCAN7, ZKSCAN8, ZMAT3, ZMYM2,
ZMYM3, ZMYM4, ZMYM5, ZMYND8, ZNF106, ZNF107, ZNF112, ZNF117, ZNF12, ZNF133, ZNF134, ZNF140, ZNF142, ZNF143, ZNF146, ZNF148, ZNF16, ZNF165, ZNF174, ZNF175, ZNF185, ZNF195, ZNF197, ZNF200, ZNF205,
ZNF207, ZNF212, ZNF217, ZNF219, ZNF221, ZNF222, ZNF225, ZNF226, ZNF230, ZNF239, ZNF24, ZNF254, ZNF263, ZNF264, ZNF267, ZNF274, ZNF277, ZNF286A, ZNF30, ZNF302, ZNF304, ZNF318, ZNF324, ZNF345, ZNF35,
ZNF384, ZNF395, ZNF410, ZNF438, ZNF593, ZNF638, ZNF706, ZNF74, ZNF80, ZNF83, ZNF91, ZNRD2, ZP2, ZPBP, ZPR1, ZRSR2, ZRSR2P1, ZSCAN9, ZW10, ZYX
